Gene list: KLF10
Species: Homo sapiens
Database: Harmonizome dataset LINCS L1000 CMAP CRISPR Knockout Consensus Signatures
Description: Kruppel-like factor 10. This gene encodes a member of a family of proteins that feature C2H2-type zinc finger domains. The encoded protein is a transcriptional repressor that acts as an effector of transforming growth factor beta signaling. Activity of this protein may inhibit the growth of cancers, particularly pancreatic cancer. Alternative splicing results in multiple transcript variants. [provided by RefSeq, Jun 2013] (NCBI Entrez Gene Database, 7071)
Link: https://ncbi.nlm.nih.gov/gene/7071
Set type: gene perturbation
Association: gene-gene associations by differential expression of gene A following perturbation of gene B
Measurement: gene expression by L1000 assay

Increased expression (250):
AZGP1, LCN2, IGFBP2, TSPAN8, IFI27, H2AC6, CD9, MAL, ABHD6, ROBO1, HSPA2, FXYD3, DHRS2, DKK3, MT1E, CEMIP, SLC12A2, IFI6, IRF9, APOD, H2BC5, H2BC12, F3, H1-2, ABLIM1,
ATP10B, ATP6V1D, PHLDA1, CFH, RHOB, CDKN1A, ETHE1, BMP4, TIMP2, RELB, ISG15, NEAT1, ANG, STEAP1, LTBP1, OPTN, CLTB, CAMK2N1, PAPSS2, CD59, OAS2, WFDC1, ADI1, LY96, ARG1,
KLK6, MT1HL1, HPGD, CASP1, CES1, IKBKE, CTSS, PLA2G2A, DKK1, RAB29, GPR137B, TSPAN1, ST3GAL5, DCXR, ASS1, S100A9, RPS6KA2, IFI35, OGA, THBS2, MYO1C, TST, PLS3, CAST, SYT1,
GOLT1B, ZIC1, FEZ1, ADH1B, KLK10, SULT1C2, MYO1D, SIRPA, C14orf132, ADGRG1, ADAM19, MX1, LPXN, ADAM10, VSNL1, XIC, BTG2, BMP7, IL32, CITED2, MT1G, DGKA, LTB, CYB5R1, S100A7,
NMRK1, CXCL8, TMEM50B, TCN1, DHCR24, PPP1R3C, IFNGR1, CSRP1, CFI, POF1B, MYBPC1, CLDND1, BDH1, SH3BP4, SSX1, RARRES2, PDIA3, F2RL1, IL27RA, IFI44, ITM2C, CEACAM6, SLC67A1, EVI2A, HPSE,
IFITM1, CLCA1, NRN1, NT5E, ETS1, CEACAM7, PDE4B, HSD17B6, HACD3, MT1H, AMIGO2, SP110, FGFBP1, CAV1, CSRP3, MT2A, ST6GAL1, TNNT1, PLEK2, IFIT1, OAS1, PALMD, SWAP70, CLIC5, SGK1,
SULF1, IVNS1ABP, SUPV3L1, SOX10, KLK11, ANXA1, F12, PID1, JUNB, DCT, AREG, LGALS4, IFITM3, BIRC3, CAPN3, UBE2L6, ORM1, SP140L, CXCL12, RAB11FIP1, MCL1, COBLL1, EHD3, TARBP1, ABCA8,
TRIM22, PADI2, SH3GLB1, S100A12, ADGRG6, ISG20, IFI16, ALDOB, EMX2, VNN1, MVP, GPM6A, AKAP12, GPX2, CFHR2, SHTN1, MME, SAMD9, CRELD2, BCAS1, RAB38, KRT23, FOXO4, MT1X, BBLN,
CHST15, IL1R1, ECM1, CD55, GM2A, PIP, TMEM59, KLK8, HERC6, COMMD3, FILIP1L, PAIP2B, OPHN1, TMEM45A, RND3, DEFB1, FUT8, SST, GAS1, C6, SLN, H2BC21, EMP2, IFIT3, HPD,
CDK14, PI3, CRYAB, RIMS3, PEG3, KIFAP3, SECISBP2L, ID2, SNCA, BEX3, BCL2A1, CLCN3, SERINC1, COL9A3, S100A8, PBXIP1, LYPD1, EXT1, HOXC6, CXADR, CTSD, DNM1L, PEG10, CEACAM1, NBR1

Decreased expression (249):
GNAS, SSBP2, CYP1B1, YTHDF1, RPS4Y1, DSP, SFTPB, PLK1, CLGN, SUB1, PUF60, MAP7, RPA3, DDIT3, PROM1, STC2, TFPI2, DCLK1, CXCL9, NPR3, LAPTM4B, SLC37A4, LSM5, NAA15, INTS6,
PDE10A, RBPMS, MELK, CTNNAL1, EPCAM, SFN, FTH1, NETO2, FGG, ZBTB38, SLC25A6, EIF1AY, MMP1, TLK2, GABRP, MTCL1, CCL13, ADAMTS3, DKC1, ZMIZ1, IDO1, EIF3B, CXCR4, COL3A1, TRIP13,
SQLE, MS4A6A, CCDC86, EDNRA, ZNF512B, TFAM, PTP4A2, SLC75A1, FAM120A, EIF4E, KRT19, SLC25A36, MEIS2, PITX1, PMP22, DNAAF5, FAM216A, HS2ST1, DSE, PTER, TBC1D31, SFTPA2, KDM5D, GUCY1A1, ODC1,
ADO, GRIA2, RAMP1, GATA2, TCERG1, PAK1IP1, MPPED2, LAMB1, DNMT1, COG7, RPIA, PPP4R1, AKR7A2, TIMM13, FGL2, SMCHD1, SPART, H2AZ1, HAUS3, PRMT1, KCNK3, AVL9, TACC3, TPSAB1, HMGN5,
CXCL13, RNASEH2B, DIMT1, PPP4R3B, KCTD12, LRPPRC, SFRP4, TSPYL5, PSMD10, LYPLA1, ATP5MG, MOK, MPHOSPH9, TGM2, SRC, AHR, CYC1, KLHL23, DPY19L1, SMYD3, MBL2, THSD7A, PLOD2, BCLAF1, TIMM9,
GARS1, DHRS11, BOP1, SKIC8, LOC283683, SFTPC, SLC39A4, TRPC1, PTGER2, YBX3, RNF4, CKS2, F13A1, PCF11, COL4A6, CRY1, U2SURP, RBBP6, NAXD, NSD2, LAMC1, DACH1, MACROH2A1, PFKP, MRPL12,
SCRIB, LSM3, ITGBL1, ABCE1, DYNLL1, FAM193A, OBI1, PAXIP1, PRELID3B, LMO2, CITED1, SLIT2, DEGS1, IMPA2, CDCA4, WASL, RPN2, SRM, CEP43, PRKDC, HGF, PRPF6, SGCG, KRT7, FASTKD3,
SHLD2, EYA2, FOXF1, CYP24A1, TUBGCP3, CNPY3, SETD5, MACROD1, RPS28, INTS3, SRSF6, SKIC2, YEATS4, SSRP1, MRTO4, TSEN2, LMNB2, DBF4, TRMT11, GJA1, ESR1, SPATS2L, CAMKK2, SACS, ASRGL1,
DHX15, CPSF1, UCHL3, MCUB, HAND2-AS1, RAB20, SPINK2, NKX2-1, MIOS, CDKN2A, PER2, PRSS8, ANGPT2, AGO2, CD1E, C8orf33, ING3, TRAPPC4, UBE2S, ZNF12, COL6A2, DVL1, PAIP1, CKAP2, SCAF8,
TBL1X, ATP5MJ, MLLT3, AGPAT5, ZNF516, CHD4, RBM26, KLF10, IPO5, ESF1, UBR4, MRPL3, KCNN2, MTDH, AGBL5, GNL3, TMEM38B, PDS5B, SELENOP, MPHOSPH6, HNRNPA3, SLC12A7, AIMP1, PSMA7
